LJP006 MDAMB231 24H-celastrol-3.33
Homo sapiens, Enrichr library LINCS L1000 Chem Pert

Set type: genes differentially expressed after treatment with a drug or compound
Resource: https://clue.io/

Up-regulated or higher (152):
ABHD4, ADNP2, ARID4B, ASNS, ATF3, BAMBI, BRD2, BTG1, BTG2, CBLB, CCNL1, CD24, CDK5R1, CDKN1A, CDKN2AIP, CEBPA, CEBPG, CEMIP2, CHAC1, CHIC2, CHORDC1, CLU, COL3A1, CRISPLD2, CSRP2,
CSTA, CTH, CXCL1, CXCL13, CXCL8, DDIT3, DDIT4, DHRS2, DNAJB1, DNAJB2, DNAJB4, DNAJB9, DSP, DUSP1, DUSP2, EDNRB, EFNB2, EGR1, EGR3, EIF2AK3, ELL2, ENPP1, ERO1B, FOLR1, FOSL2,
FRS2, GABPB1, GADD45A, GATA2, GATA6, GDF15, GNAI1, GNAS, GSK3B, HBEGF, HERPUD1, HES1, HMGCS1, HMOX1, HSPA13, HSPA1A, HSPA4L, HSPA6, HSPB1, HSPB8, HSPD1, HSPE1, HSPH1, ICAM1, ID2,
ID3, IER2, IFI27, IFI30, IFRD1, IGFBP3, IL1R2, IL6, JUNB, KDM3A, KDM5A, KLF2, KLF4, KLHL24, KRT18, LMCD1, LYST, LYZ, MAFB, MAP1LC3B, MARCHF6, ME1, MICALL1, MT1M, MXI1,
NEFL, NEU1, NFIL3, NR4A1, NR4A2, NRBF2, NUP58, ODC1, OSER1, PELI1, PELI2, PLIN2, PNP, PPFIBP1, PPP1R15A, RAB11FIP1, RAE1, RALA, RARRES2, RBP4, REG1A, RGS2, RHOB, RIOK3, RND1,
RNF103, RNMT, RRAGD, RYBP, S100P, SAR1A, SAT1, SERPINH1, SFN, SIK1, SIRT1, SLC2A3, SLC30A1, SMAD7, SOD2, SPON2, SPTLC2, SQLE, STK38L, TMEM100, TRA2B, UBXN7, VCAN, VWF, ZEB2,
ZFP36, ZNF331

Down-regulated or lower (73):
ADD3 AKR7A2 AREG ARHGDIB ARL6IP5 AXL BIRC5 CA12 CAMK2N1 CD58 CDCP1 CEP55 CYP1B1 DAG1 DERA DIP2C DKK3 DLGAP5 DMD DUT EIF5A GABRP GTF3A HADH HMMR
ICMT IGFBP5 IGFBP6 ISYNA1 KIF20A LGALS3BP LOXL2 MCM3 MSRB2 MYBL1 MYOF NFE2L3 NIPSNAP2 NPY1R NRP1 OLFM4 ORC1 OSBPL3 PAM PBX1 PKM PLAT PLAU PLK1 PLXNA1
PPP3CB PSPH PTGS1 PXDN PYCARD RAB38 RAC2 RASA1 RHOBTB3 RTN1 SDC1 SEPTIN10 SERPINB6 SFRP1 SLC16A3 SLC35E2B STEAP3 TIMM9 TMX1 TNIP1 TOP2A TRIM14 TSPAN4
